Gene set: Rna Pancreatic Lines Gemcitabine GSE110580 1
Species: Homo sapiens
Database: Enrichr library RNAseq Automatic GEO Signatures Human
Study: GSE110580
Set type: genes differentially expressed between conditions of a GEO RNA-seq study

Up-regulated or higher (250):
PCSK6, TSC22D3, NPTX1, PYGL, STC2, ITPR1, VEGFA, PLEKHG4B, MNMIP1, HECA, HEG1, NUPR1, KDM3A, FHL1, ERG28, CCN2, EDEM1, KMT2C, FMNL3, SERPINE1, AC093838.4, CA12, KIF1A, TNRC6C, NPIPB5,
FLVCR2, MXI1, NOTCH2, TICRR, STARD4, TRIB3, ULBP1, ENO2, IGF2, LTBP1, MYORG, ZMAT1, ANKRD33B, TMEM97, PLEKHH2, APLP2, P4HA1, PDK1, PAG1, AK4, PTGFRN, PCYOX1L, NEURL1B, ITGA5, CCNG2,
EPB41L1, PKD1P1, LRP8, ERO1A, DDIT3, ITGB3, KCTD11, FYN, NEO1, ADM, DOCK5, SEMA7A, ZNF432, IGSF3, PLXNA3, NID1, RAB11FIP4, RP11-1212A22.4, APOL6, MYLK, GPI, WSB1, GOLGA8B, LRP4, EGFR,
ASTN2, NIBAN1, IL18BP, GOLGA8A, GABBR1, CBS, MAP1A, AMOTL2, PNMA2, TUBB2B, P4HA2, EPPK1, SNX33, ZNF704, AK4P1, POLD3, ZNF274, SESN2, GARNL3, KCNC4, IGFBP3, SLFN13, ERFE, FADS2, SLC7A11,
GPR137B, GYS1, PDGFB, CACNA1G, CDON, ATP2B4, IGF2R, JUN, ARFGEF3, CSRP2, N4BP3, FAM13A, VLDLR, E2F2, SLC9A1, DTL, HCN3, CDC6, PTCH1, APAF1, INSIG2, ANKRD36B, CCN5, SLC1A4, NBPF19,
RTL5, LBHD1, STARD9, OSMR, CADM1, PLOD2, PPP1R3B, RRM2, FKBP9, PCK2, SCD, HK2, BSN, SIK1, NPC1, NLGN2, HAS3, ANGPTL4, NCR3LG1, LOX, ATF3, GAREM1, EXO1, PPFIA4, PGPEP1,
TCF19, LAMP3, CYP1B1, SUN1, COL1A1, PODXL, NPTXR, LOXL2, SCARB1, CSPG5, NPIPB3, ATP9A, E2F7, EIF4EBP2, PTPRF, YEATS2, THBS1, EMP2, ALDOC, LAMC1, APLP1, FOSL2, GLG1, CXCR4, TP73,
MORC4, CDC25A, COL7A1, ALDH1L2, RAPH1, SLFN11, TUB, FAM111B, CEMIP2, ARRDC3, NUP210, MICB, INSR, NDRG1, CRIM1, MAFF, TCTN2, PFKFB4, ASNS, OGT, TIMP2, TGFBI, SLFNL1, RNF24, IL1RAP,
MTHFD2, ACSS2, PFKFB3, AC009299.4, AIF1L, MEGF6, JDP2, NEDD4L, ANO9, EEF2K, ATP11A, ACSS1, TIPARP, TTN, FAT4, CDKN1A, SYT11, HIVEP2, SEPTIN3, CCNE2, SLC7A1, ASF1B, GDF15, RYR1, NBPF14,
ZNF516, FADS1, ADAM17, CPA4, BMF, EGLN3, NOTCH3, PPP1R3C, TMEM45A, SLC2A1, TFCP2L1, HMGCS1, SDK1, CTD-3074O7.11, IGF1R, MXRA5, ICAM1, FOXO3, RAP1GAP2, NBPF10, PEG10, PABPC1L, LRP1, ROR2, GPT2

Down-regulated or lower (250):
XRCC6, GLRX3, H2BC4, H4C5, FLII, HSPE1, UBE2S, ST3GAL2, PSRC1, H2BC10, PRAME, GOT2, DLGAP5, AURKA, H2AC11, LSM10, IFITM3, IK, NDUFV2, H2BC14, LXN, PRPF31, PEX6, CPNE1, STOML2,
BIRC5, H2BC5, MVP, HIF1A, FLOT1, PTTG1, DNAJC15, PHB1, HOXB2, NACA, SHC1, NDUFB4, CDCA8, MRTO4, H3C12, DVL1, KNSTRN, HSP90AB1, POMGNT1, MRPL24, H3C15, H4C13, PSMA1, H2AC17, GPS1,
KRT19, B3GNT7, MYEF2, ATP5MC1, CCT6A, H2AC13, CACNG4, H4C14, SUMO3, SNX17, MALL, NOL7, H2BC21, H4C8, H3C14, SELENOH, NUP37, H2AC7, INF2, ACADVL, PSMD2, AURKAIP1, EIF2B3, TMSB4X, PSMC4,
H2BC12L, RPF1, RPL7, CKAP5, H2BC18, KPNA2, PDCD2L, MRPS17, TCP1, H3C1, MRPL47, H2AC4, SQOR, IFITM1, ENY2, CYB561, H1-5, PLCH2, PGAM5, XTBD1, ILF2, C1QBP, H2AC21, RRP9, PSMA5,
CCT3, H2AC14, H1-3, BUB1, COX7A2, PIF1, H4C11, GSTO1, RPS6KA4, PSMB4, H2BC6, TMEM147, H2AC12, SUCLG2, H4C16, MRPL3, MRPL15, MRPL18, NOC2L, EXOSC4, H4C3, PSMD4, ATIC, PLIN3, NDUFS4,
KCNN4, PSMC2, PSMB3, NDUFS2, IFITM2, H2BC17, ESD, RP1-34B20.21, RUVBL2, H2AC19, SF3B6, DLL3, STIP1, PNO1, SACK1D, AC243687.1, H2AC6, AHSA1, VARS1, NHP2, MTLN, NDUFS5, PSMA4, NDUFB9, MRPL9,
CDCA3, H2BC8, EXOSC10, H2BC13, PSMD13, TSPAN15, KARS1, GFUS, H2BC11, H2BC12, IPO4, H2AC8, NSA2, ATP5MK, FARSB, MRPL36, EIF3I, NHERF2, SNRPE, TIMM10, MMADHC, CCNB1, PPP1R1B, NAA10, H3C3,
H2AC16, CAPN2, PFDN6, NOLC1, CHDH, KIF20A, RPS27A, PSMB5, WDR4, SDHB, PSMB7, H1-4, NUP88, H4C4, CCT7, H1-2, AIFM1, ATF7IP, PSMA6, COPS6, UBE2E3, DDX56, NPM3, ETS2, CCNB2,
H3C10, PSMD11, EIF3G, MRPL28, H4C2, NDUFAF3, PSMD7, S100A6, RUVBL1, H3C11, WDR46, HSD17B10, JADE2, RPL6, RPS7, MLX, POMP, RPL7L1, CCT5, TRIP10, MCRS1, H3C2, RASA3, PAIP1, NME1-NME2,
PRMT5, TM4SF1, H2BC7, SMARCA1, WDR77, EID1, RNF145, AGR2, RAB26, H2BC15, FTSJ3, PLK1, RPS26, CYC1, RPL24, H2BC3, SNRPC, SPAG5, CDC20, PHLDA1, HMBS, MRPL20, H2AC20, TROAP, MRPS34
